LJP006 HME1 3H-selumetinib-0.37
Homo sapiens, Enrichr library LINCS L1000 Chem Pert

Set type: genes differentially expressed after treatment with a drug or compound
Resource: https://clue.io/

Up-regulated or higher (32):
CAV2, CLU, DRC9, EFEMP1, FGFR3, GATM, HOXB7, HSPB8, IMPA2, LPL, MET, NEBL, NNMT, NREP, PADI2, PAPSS2, PPT1, RCAN1, RELB, RPS11, S100A7, S100A8, S100B, SLC1A4, SNX13,
SPP1, SRGN, SYBU, TGFBI, TMEM47, TSC22D3, TWIST1

Down-regulated or lower (41):
ELK3, DUSP5, PHLDA1, CXCL9, TFF1, KLK5, HOPX, MDK, ISG20, PLAT, GPX3, ENPP1, HBEGF, HMGA2, DUSP4, LGALS3BP, ENC1, RAB38, FKBP1A, MMP1, MUC5AC, CXCL11, IGF1, BEX1, EIF5A,
SLC6A14, DUSP6, AREG, VNN1, CCND2, CCL8, EGR3, MSMB, CRABP2, TFPI2, PRSS2, WT1, STC1, PTGIS, CBLB, LIF
